Organism: Homo sapiens
Source: Enrichr library LINCS L1000 CRISPR KO Consensus Sigs
Set type: genes differentially expressed after knockdown, knockout, mutation or overexpression of the named gene
Resource: https://maayanlab.cloud/sigcom-lincs/#/Download

Up-regulated or higher (244):
ACAD8, ACE2, ACP5, ACTA1, ADGRG2, ADGRL2, ADO, ADRA2A, AGBL5, AGR2, AKAP7, ALDH3A2, ANO10, ANXA6, APLP2, AQP3, ARHGAP6, ARHGEF12, ASF1B, ATP5MC2, ATP5MG, ATP8A1, ATRAID, AURKA, BIN1,
BLM, BRCA1, C7, CAMP, CASP10, CCL18, CCN5, CCNF, CD40, CD52, CDC20, CDH3, CEACAM6, CENPF, CENPU, CHEK2, CHGB, CHRDL1, CKB, CKS2, COCH, COL4A3, COL4A5, COL4A6, CPB1,
CPS1, CPVL, CRABP1, CRIP1, CST6, CSTA, CTSC, CTSG, CXCL12, CXCL14, CYFIP2, CYTL1, DACH1, DAPK1, DCLK1, DEFB1, DKK2, DLD, DLK1, DNMT3A, DNMT3B, DTL, EDN3, EEF1A2, EGFL6,
EPN2, ERLIN2, ESD, ESPL1, ESR1, EXO1, FAM111A, FAM117A, FGFR1, FHL1, FLRT3, FMO2, FRZB, FTO, GAL, GANAB, GAPDH, GLS, GNAL, GNAS, GOLGA8H, GOLM1, GPC3, GPC4, GPM6B,
GREB1, GSTP1, GSTT1, GULP1, HBB, HDDC2, HEATR1, HOPX, HOXC6, HPGD, HS3ST1, HSPB8, IDH2, IFT52, IL13RA2, IMPA2, INPP5A, JPT1, KAZN, KCNJ16, KCNS3, KIF15, KIF18B, KIF20A, KLHL41,
LANCL1, LAPTM4B, LDB3, LGALS1, LPAR1, LPCAT1, LRP2, LTA4H, LUM, LY6D, LY75, MAGED1, MALL, MAP7, METTL9, MFAP4, MGP, MKNK2, MOXD1, MSMB, MSRB2, MYBL1, MYCN, NBEA, NBL1,
NDN, NDNF, NELFCD, NFIB, NINL, NLRP2, NME5, NMU, NPTX2, NPY1R, NR0B1, NUP43, OLFM4, PAIP2B, PAN2, PBX1, PDLIM2, PDZK1IP1, PDZRN3, PFDN5, PGD, PLAGL1, PLN, POMZP3, PPA2,
PPL, PRAME, PRDX2, PRKACB, PRPF4, PTGDS, PTGIS, PTPN13, QPCT, RAB38, RAD23B, RBM26, RBM47, RBP1, RBPMS, RETREG1, RNF144A, RNF167, RPL13, RPL26, RPS26, RPS4Y1, RYR1, SC5D, SCGB1A1,
SCNN1A, SELENOP, SFRP1, SFTPA2, SFTPB, SFTPC, SFTPD, SIRT3, SLC15A2, SLC1A1, SLC34A2, SLC47A1, SLC6A8, SLPI, SP3, SRPX, ST14, SUV39H1, SVEP1, SVIL, TACC2, TACC3, TACSTD2, TARP, TBC1D31,
TBL1X, TFPI, TFPI2, THYN1, TIA1, TMX4, TOP1, TPD52L1, TSPYL5, TTC19, TUBA1A, TYRP1, UCHL1, UGP2, WFDC2, ZBTB20, ZDHHC11, ZDHHC6, ZNF589

Down-regulated or lower (244):
ACKR3, ACTN1, ADAM9, ADORA2B, AEBP1, ALCAM, ALOX5AP, ANXA1, APOC2, AQP9, AREG, ATP13A3, AUTS2, AVIL, AZGP1, AZIN1, BCL2A1, BCL3, BEX1, BIK, BRD2, C1QA, C1QB, C3AR1, CA2,
CAMK2N1, CCN1, CCN2, CD14, CD163, CD36, CD9, CDK14, CEBPB, CEMIP, CHI3L1, CIAO3, CLEC2B, CNN3, COL11A1, COL5A1, COL5A2, COMP, COTL1, CSF1, CSF1R, CSF2RB, CTSB, CTSZ, CX3CR1,
CXCL10, CYBB, CYP1A1, DAAM1, DACT1, DIPK1A, DNAJA1, DOK5, DSP, EFNB2, EMP1, ENC1, ENO2, ENOPH1, ERAP1, EREG, EVI2A, FABP1, FAP, FCER1G, FCGBP, FLOT1, FNDC3B, FOXD1, FPR1,
FTH1, FXYD5, FYB1, GAB2, GADD45A, GALNT10, GAS6, GASK1B, GATA6, GBE1, GBP1, GBP2, GC, GJA1, GLUL, GOLIM4, GOLT1B, GPX2, GRAMD2B, GRB7, HAMP, HBEGF, HMGCS2, HPR, HSPA2,
HTRA1, ID3, IFI16, IFI44, IFI44L, IFIT1, IFIT3, IFNAR1, IFRD2, IL15RA, IL7, INHBA, IRF7, ISG15, ITGA6, ITGAM, ITGB4, ITPKB, JMJD6, JUNB, KCNAB2, KCNN4, KCTD12, KLF5, KLF9,
KRAS, KRT14, KRT23, LAMB3, LAPTM5, LEF1, LGALS4, LIMK2, LMNA, LOX, LOXL2, LRRC15, LRRC32, MAFF, MCTP1, MED1, MMP1, MMP10, MMP12, MMP13, MMP9, MRPS30, MT1X, MXRA7, MYH9,
MYOF, NAT1, NDRG1, NNMT, NPAS2, NR1H2, NT5E, OSBPL3, P4HA1, PCK1, PCM1, PFKFB3, PHLDA1, PHLDA2, PLAT, PLAUR, PLPP3, PLS3, PLXNA1, PMAIP1, PMP2, PODXL, POLG2, PRKCA, PSMD10,
PTGS2, PTPRE, PTX3, PUF60, RAI14, RBM34, RCAN1, RGCC, RGS1, RGS16, RGS4, RHOBTB3, RUNX1, S100A8, S100A9, S100P, S1PR1, SAMD4A, SAMSN1, SATB2, SCO2, SFRP4, SGK1, SLC1A3, SLC25A32,
SLC2A1, SLC35D1, SLC39A14, SLC39A6, SLC7A11, SLC7A5, SMAD6, SMAD7, SNAI2, SNCA, SOX13, SOX9, SPRY1, SPRY2, STK38L, SULF1, SYNGR3, TFRC, TGFB1, THBS1, TIMM22, TIMP3, TLR2, TLR4, TM9SF3,
TMEM14A, TMEM176A, TMEM176B, TNFRSF12A, TPM4, TPST2, TRIB2, TRIM29, TYMP, VDR, VEGFA, VSIG4, VTN, WSB2, XAF1, YRDC, YTHDF1, ZNF91, ZYX

Gene set: SAT2
